Organism: Homo sapiens
Source: Harmonizome dataset NIBR DRUG-seq U2OS MoA Box Gene Expression Profiles
Set type: drug perturbation
Association: gene-drug perturbation associations by differential expression of gene following drug perturbation
Measurement: gene expression by RNA-seq

Increased expression (9):
TIMM8B, UQCR11, FAU, LGALS1, APRT, NDUFB7, C19orf33, LSM7, RPL18A

Decreased expression (2):
- RANBP2 (RAN binding protein 2)
- FAM156B (family with sequence similarity 156 member B)

Gene list: AB-31-VZ28_1uM
Dose=1uM, Trifluoperazine, Dopamine D2 Antagonists;Nav1.4 (SkM1) Sodium Channel Blockers;Nav1.7 ( PN1/hNE-Na) Sodium Channel Blockers targeting DRD2, S100A4, SCN4A, SCN9A (Novartis, 5566)
Link: https://pubchem.ncbi.nlm.nih.gov/compound/5566
